Gene list: BRD-K19894101_MST- 312_A549_24.0_h_11.1_um
Species: Homo sapiens
Database: Harmonizome dataset LINCS L1000 CMAP Signatures of Differentially Expressed Genes for Small Molecules
Set type: small molecule perturbation
Association: gene-small molecule associations by differential expression of gene following small molecule perturbation
Measurement: gene expression by L1000 assay

Increased expression (76):
BIRC3, EGFR, TLE1, TIPARP, ACTA2, PRNP, LRP10, ATP2B1, SWAP70, FEZ1, SPRED2, DHRS7, SRPX, TRAM1, PLAT, CLCA4, KDM3A, TENT5A, EIF5, STK17A, SERPINE1, DCN, SPON2, FAS, RGS10,
TMBIM6, PDGFA, 1060P11.3, ST18, RYBP, TNIP1, TIMP3, CLNS1A, DUSP6, LAMB3, ADAMTS1, OLFML2A, MT1E, EMP1, MFAP5, CPE, DOCK9, TNFRSF10B, SERTAD2, RELB, CDK5R1, PELI1, LAMP2, H2BC21, NFKB1,
CDKN1A, IL1A, CRYAB, CRABP2, PTN, GRB10, CSTA, SOD2, CTSK, CCNG2, AMOTL2, PPP1R3C, ASNS, RAB11FIP2, GPNMB, RASSF2, SERPINF1, APOD, RNASET2, EDN3, CST3, STAG2, BNIP3, IFI27, LITAF,
TRIB3

Decreased expression (50):
ABCC4 ACADVL ACSM3 ALOX5 ATP2A3 C5 CAPN3 CCDC86 CPS1 DDC DHCR24 DLGAP5 DLK1 DPYSL3 DZIP3 EFNB2 ERG FGG FLRT3 FMO1 FPGS GAA GSTA1 GUCY1A1 HGD
HMG20B IMPA2 JMJD6 MAGEA3 MAP7 MCM5 MSRA NPY NR2F1 NTS PCK1 PDZK1 PLEKHJ1 RGS4 SERPINA1 SLC25A11 SLC27A2 SLC37A4 TFF3 TIMM13 TNS1 TSEN2 TSPAN8 TSPYL5 VAV3
